# CPC010 VCAP 6H-1-benzylimidazole-10.0

Organism: Homo sapiens
Source: Enrichr library LINCS L1000 Chem Pert
Set type: genes differentially expressed after treatment with a drug or compound
Resource: https://clue.io/

Up-regulated or higher (41):
CILP, ADRA1A, DDX31, ATP2B1, HSPG2, ATP11B, PDIA6, AMDHD2, APBB2, BTD, IGFBP2, EPS15, ERG28, ADH5, NPRL3, ETF1, AGO2, EHD2, TRAPPC6A, ZNF586, ETV2, CTRB2, IFNA2, BAZ2A, GOLGA2,
ITGA2B, SHTN1, DLEC1, MTCL1, SORBS3, P2RY13, NUDT9, CLCNKB, CD8B, IGFBP1, ITCH, MARS1, ADCYAP1, MOG, NR3C1, JPT2

Down-regulated or lower (22):
- FKBP4 (FKBP prolyl isomerase 4)
- MLLT11 (MLLT11 transcription factor 7 cofactor)
- DUSP3 (dual specificity phosphatase 3)
- SMNDC1 (survival motor neuron domain containing 1)
- CRYZ (crystallin zeta)
- HNRNPL (heterogeneous nuclear ribonucleoprotein L)
- CDK6 (cyclin dependent kinase 6)
- REEP5 (receptor accessory protein 5)
- CDKN2D (cyclin dependent kinase inhibitor 2D)
- ICAM3 (intercellular adhesion molecule 3)
- EPS8L2 (EPS8 signaling adaptor L2)
- ATXN2L (ataxin 2 like)
- NQO2 (N-ribosyldihydronicotinamide:quinone dehydrogenase 2)
- SLC38A6 (solute carrier family 38 member 6)
- RIMS2 (regulating synaptic membrane exocytosis 2)
- CHMP6 (charged multivesicular body protein 6)
- PLXNA1 (plexin A1)
- PSMG1 (proteasome assembly chaperone 1)
- NR3C1 (nuclear receptor subfamily 3 group C member 1)
- DDX17 (DEAD-box helicase 17)
- AKT1 (AKT serine/threonine kinase 1)
- SESN1 (sestrin 1)
